# A-CA-04-2009(H1N1)_6Hour_23935999_GSE47960

Organism: Homo sapiens
Source: Harmonizome dataset GEO Signatures of Differentially Expressed Genes for Viral Infections
Set type: virus perturbation
Association: gene-virus associations by differential expression of gene following viral infection
Measurement: gene expression by microarray

Increased expression (300):
IFI35, TARBP1, MXD1, ZFP36L2, USP15, IFIT5, LAMC1, MICALL1, TRIM25, GSE1, SNX6, IFIH1, GABPB1, GTPBP2, CMTM1, BTG3, MYD88, DTX3L, TNFSF10, POGZ, ZC3HAV1, SLC25A28, INSIG2, PPFIA1, HNRNPH2,
LOC401357, UBXN2A, FNBP1, APOL6, BATF2, ACE2, TTC38, OAS3, GSTO1, PMAIP1, CRIPAK, STAT1, PSMD12, ZC3H4, HSH2D, SPTLC1, LIFR, UBAP1, PPM1K, TRIM34, MOV10, FHL3, IER2, TMEM109, NMI,
MX1, TRIM14, OSGIN2, IFITM4P, GLG1, SLC7A6OS, GCA, PML, TAP1, C21orf91, AUTS2, TNFRSF25, AKIRIN2, EGF, PIP4K2C, PID1, S100A3, PPP2R2A, TBC1D14, CHSY1, INTS12, LEMD2, SEMA4F, CCL5, OAS1,
ZNF124, TOR1B, GPBP1, ARHGAP27, DDX60L, CNP, QRICH1, LOC729737, C6orf62, IFIT3, BCL2L13, PPP1R10, IFI44, STARD5, NEURL2, LOC100506014, RIGI, TRIM5, SP100, TICAM1, ABCD4, OR52K3P, EIF2AK2, TTC39B, ZNF212,
ARL6IP6, TGFBR1, WDR1, DUSP12, NCOA6, HIRA, SF1, BMPR2, ARAP2, N4BP1, MASTL, HIPK2, XAF1, IFITM2, SHISA5, B4GALT3, PACC1, KIAA0930, TRIM22, PLSCR1, FAF2, SLC39A8, PRKD2, DDX60, CLDN1,
RPTOR, ECHS1, B3GALNT1, NCSTN, SP140, ASH1L-AS1, ITPRIP, KBTBD2, CYLD, IFI16, UBA3, NLRC5, WIZ, MLKL, AIM2, ADAR, MKNK1, CASP5, OASL, ATIC, GTPBP1, CCZ1, ETV7, TOR1A, LGALS9,
MATCAP1, ZNF589, RNF217, CXCL10, RNF38, AKAP8, BAZ1A, HERC2P2, BBC3, KANK1, IFI44L, DHX58, ELAC1, PDGFA, SLC19A1, FOSL2, TPCN1, PRKX, MUC4, RNF114, PHF11, ZSWIM5, RTF1, EFR3A, WWC2-AS2,
YTHDF1, TENT2, TRIB2, CD55, HDX, SMPD4, DCP1A, PPP1R26, AIDA, DEGS1, PFDN2, SLC22A5, NUB1, RNF19B, TENT5A, ZBP1, SLC37A3, FOSL1, DEPDC5, ZNFX1, PARL, DDX5, C11orf24, ISG15, TXNL4B,
RAD9A, RBM7, POMP, PPP2R5B, ADAM8, NSUN2, TRIM69, CEBPB, AGRN, SQOR, HLA-E, SMCHD1, PARP12, LNPEP, LAP3, LGALS9C, PCGF5, AVL9, MARCHF5, CBLL1, TNFSF13B, YEATS2, CCNL1, PKIB, FYTTD1,
PSME2, SLFN12, METTL4, TUFT1, RCAN1, SLC15A4, ZRSR2, SAMD9, ZNF707, MMAA, CCNJ, ARL5B, ARHGAP21, IL15RA, PEX14, LIPA, TTC7B, MICB, STOML1, TMEM140, IFITM1, AOC3, SH2B3, ABAT, LRATD2,
GRHL2, IKZF4, SP110, GPT2, ARMCX6, RBM8A, TRANK1, WHAMM, RRAGC, TMEM248, NBN, TBK1, MBP, OSMR, RNF138, CD99P1, TLR3, BMAL1, ZNRF2, TGIF2, C16orf95, FAR1, RAB11FIP3, CDC27, NECTIN2,
CUL4B, ZBTB9, PNPT1, SLTM, NFKBID, NAPSB, RBBP6, SLC71A1, FAM120C, USP31, HERC6, TBX1, TYW5, GBP1, PCDHGA8, CD274, ARHGAP1, EMC1, BCL2L14, IL18R1, SLC49A4, UNK, USP22, NUP42, ZCCHC2

Decreased expression (300):
CTR9, ZNF143, GATC, MPHOSPH8, IMP3, SFPQ, TALDO1, PRR13, ADGRF1, ANP32E, NUP133, PPCS, MRPS22, H2AC14, PSMA7, PLAA, ZNF554, RPS26, HNRNPA3, NDUFA1, SRSF4, FBXO38, SULT1A2, GABPA, PSMC6,
ZNF184, RNFT1, VPS4B, DNAJC3-DT, NCAPD2, VPS8, ZNF195, YIPF6, MOSPD2, DARS1, GTF2A2, AKR1B1, GATD3, WDR89, ATP8B1, MIR17HG, ILRUN, NEBL, CWC25, STT3B, PATJ, APMAP, ATP5F1E, HSPA8, ARL8B,
TERF2IP, BCCIP, ANKRD13C, PTEN, C14orf119, ITSN1, TOPBP1, MAPK14, RNMT, FBXW7, DHX40, PANK3, CCDC174, DHFR2, TIMM8B, CWC22, HNRNPU, ATXN1, EXOC1, BOD1, ORC3, HMGN1, ZNF226, ARPC1B, ZNF322,
RNF113A, RPL4, POTEF, PRRG4, COG4, TYW3, FIRRM, TMEM101, RBFOX1, TAF9, NIPBL, LYNX1, PLIN3, CEP63, SNRPD1, SEPTIN7, HMGB1, GRB2, ZNF12, FBXO28, AIMP1, CTBP1, PIK3R4, CANT1, CCT6A,
POLR2H, NQO1, PPA2, STK26, ZFP91, MPHOSPH10, TRMT13, ARPC5, RRAGB, PDCD7, ZNF780A, WWP1, YWHAZ, HADHA, VTI1B, HNRNPUL2, PPP1R2, GSX1, LOC440434, LARS1, DEMA1, ALKBH8, ENOX2, NFU1, ZNF93,
SELENOP, ZNF268, MTIF2, DNAJB14, LARP7, FGD5-AS1, DNAJB5, MMS19, FAM131A, RGCC, GNAQ, CDV3, RPL23, TMBIM1, UBAP2L, FASTKD2, UNC13D, NOA1, BECN1, CDC40, KLHL27, C5orf24, ADGRA3, RAB6A, PIK3R3,
SEL1L, CYP20A1, RNASEH1, CAP1, CRBN, TMEM230, ABCB10, ST13, FBXO45, ZNF652, MAEA, KCTD3, DTX2, DDX18, CCDC127, UPRT, PSMC1, LRRCC1, CCDC86, EAF2, CPEB4, WDR48, COPS9, NUBP1, FAM217B,
RPS25, MXD4, PMPCA, PAIP2, GBE1, SNX4, MRPL33, TMPRSS4, PAGR1, KIF2A, WDR75, KITLG, TMEM183BP, PDAP1, IQGAP2, CACHD1, ADORA2B, CSNK2A1, RWDD2A, VPS41, RALBP1, XRCC5, KIAA1143, RBM12, PIEZO2,
BRD3, ECD, FBXO33, GNPDA2, PAK1IP1, HNRNPUL1, KIAA2013, ERC1, MAPK1, ZNF812P, THUMPD1, MEPCE, MAU2, RPL31, HMGB2, COPS2, MTAP, LINC00115, RANBP6, MGC70870, APLP2, DLD, RBM39, DNAJC25, EIF3M,
H4C3, CEP152, AGL, RABEPK, GALNT7, TXNRD1, NDUFC2, POF1B, SERPINB6, SCYL2, DLST, LSM5, PSMD1, DYM, HENMT1, FLJ12825, TMEM39A, HUS1, GNL2, USP16, CHST5, ZFR, DTWD2, ZNF121, RAB40B,
NOL7, RBM25, TOM1L1, NEU1, LOC93622, WASHC5, BICD2, KCMF1, ZNF569, FUT6, MTREX, HEY1, GDPD1, PRELID3B, GFPT1, BORCS6, SLC25A24, HSPD1, MAGI3, GOSR1, NCOR1, ZNF644, UMPS, YIPF2, SULT1A1,
ETFB, ZNF573, RIOK3, LDHA, SPPL2B, AASDH, IQGAP1, TCP1, RIOK1, MIS18BP1, CCDC25, ARIH1, UBR7, MRPL43, PABPC1, LINC01559, MYO9A, DIO1, XKRX, ADSS2, MBOAT2, TBC1D23, ELP4, RRAGD, ANKRD17

Study: GSE47960
Link: http://www.ncbi.nlm.nih.gov/geo/query/acc.cgi?acc=GSE47960
